LJP006 HEPG2 24H-PHA-793887-0.37
Homo sapiens, Enrichr library LINCS L1000 Chem Pert

Set type: genes differentially expressed after treatment with a drug or compound
Resource: https://clue.io/

Up-regulated or higher (32):
ABHD2, ADIRF, ARHGEF3, ATP6V0E2, CAST, CD44, CHN2, ELK3, FGFR3, H1-2, H2AC6, H2BC12, H2BC12L, H2BC5, IDS, IFITM1, KRT18, LAMP1, LDOC1, LRP10, MINDY1, NNMT, P4HTM, PHF20, RAMP1,
SCAND1, SH3BP5, SHC1, SIK1, SPOCK1, STK39, TCTA

Down-regulated or lower (44):
- LTF (lactotransferrin)
- MCM10 (minichromosome maintenance 10 replication initiation factor)
- NID1 (nidogen 1)
- SPP1 (secreted phosphoprotein 1)
- CHEK2 (checkpoint kinase 2)
- ELANE (elastase, neutrophil expressed)
- CRISP3 (cysteine rich secretory protein 3)
- CMAHP (cytidine monophospho-N-acetylneuraminic acid hydroxylase, pseudogene)
- COL1A2 (collagen type I alpha 2 chain)
- UBE2C (ubiquitin conjugating enzyme E2 C)
- MUC5B (mucin 5B, oligomeric mucus/gel-forming)
- POLE2 (DNA polymerase epsilon 2, accessory subunit)
- PDGFRA (platelet derived growth factor receptor alpha)
- SPRR1A (small proline rich protein 1A)
- RAD51 (RAD51 recombinase)
- ASNS (asparagine synthetase (glutamine-hydrolyzing))
- ACTC1 (actin alpha cardiac muscle 1)
- PCNA (proliferating cell nuclear antigen)
- GATM (glycine amidinotransferase)
- RPL39L (ribosomal protein L39 like)
- TYMS (thymidylate synthetase)
- KIF20A (kinesin family member 20A)
- RFC4 (replication factor C subunit 4)
- CCNA2 (cyclin A2)
- HNRNPH3 (heterogeneous nuclear ribonucleoprotein H3)
- S100P (S100 calcium binding protein P)
- S100A12 (S100 calcium binding protein A12)
- CHI3L1 (chitinase 3 like 1)
- H4C3 (H4 clustered histone 3)
- CDK1 (cyclin dependent kinase 1)
- LYZ (lysozyme)
- DEFA4 (defensin alpha 4)
- PRG2 (proteoglycan 2, pro eosinophil major basic protein)
- NTS (neurotensin)
- TCN1 (transcobalamin 1)
- CNDP2 (carnosine dipeptidase 2)
- ASS1 (argininosuccinate synthase 1)
- CXCL12 (C-X-C motif chemokine ligand 12)
- MYLK (myosin light chain kinase)
- ACTG2 (actin gamma 2, smooth muscle)
- SCGB2A2 (secretoglobin family 2A member 2)
- CHAC1 (ChaC glutathione specific gamma-glutamylcyclotransferase 1)
- SULF1 (sulfatase 1)
- FABP5 (fatty acid binding protein 5)
